Organism: Homo sapiens
Source: CM4AI KOLF21J CRISPRi Gene Perturbation Atlas, Harmonizome

Up-regulated genes (241):
PKDCC, JMJD8, TGM7, SPIN3, MUCL1, CYP4B1, SLAMF6, AQP8, SP3, CLN3, ADAM2, PADI6, SIGLEC9, LCN1, CUX1, MAP3K7CL, OXR1, CHRD, TERB1, PSCA, ZNF219, GASK1A, SPINK6, GNG8, LY96,
LRRC10B, SERPINB3, MINAR2, ABCB6, EZHIP, SMARCE1, BARX2, LEP, GLIPR1L2, TKTL1, BRI3, CYLC1, RMP64, MPHOSPH6, FRG2C, ZNF19, ALG1, CARD10, TDRD9, ENTHD1, ZNF705D, EVPL, KLF1, KCNJ1, OSR2,
GARIN6, SP6, B4GALNT1, TGIF2, TAS2R43, OLIG2, OAZ2, KLHL6, FAM90A12, ARHGEF16, VPS18, CD7, MIS12, UCP1, ARG2, NPAS4, TSPYL6, DRD3, MYLK2, TGM3, CFAP276, LITAF, GPR12, SRR, CCDC197,
MUC17, ARHGAP20, DDAH2, CSF3, GATA3, MYL4, STX10, CIB3, IL17B, SELL, JRKL, GPR3, KCNJ9, ARL6IP6, KRTAP10-1, SAMD9, FAM246C, CCDC158, UROC1, ZNF831, SLC4A1, YJU2, DPYSL3, GRAPL, NUTM2G,
SLCO2B1, ABCB5, CAPN9, AIMP2, CEBPA, OR5A1, GBP4, TRPC5OS, AATF, MUC5B, APOC4, STX3, KIF13B, PHOX2A, C3orf22, APLN, AQP1, ELOVL3, CIMIP2B, H2AC18, C1QTNF9, SPINK4, JAML, MYH8, CAMP,
KHDC1L, FRMPD1, RGPD2, PSD2, FAM90A1, LRRFIP1, PROM1, TMC2, CYBB, SELE, H3-7, CYP2A6, CLEC12A, BHLHE40, COXFA4L3, METTL25B, TPSD1, IHO1, TOP2B, PRDM7, GYPC, ALLC, CXorf58, ARMCX3, AGPAT1,
LPIN2, CATSPER3, OR14A2, PCDHGA3, GLT6D1, PCDHGA4, REN, EIF4A2, AMPD1, TMEM69, ABCC2, C19orf53, IFITM10, ALDOB, CCDC9B, CKM, SEPTIN14, VCX3B, SLC66A2, GOLPH3L, LOC107986837, EDN3, TRPC7, TAL2, ADRB1,
CCR9, H4C12, SYT15, ANXA13, AHCTF1, ITGB2, TCERG1, CNST, SCAMP2, H3-5, SERPINB5, GOLGA8K, MISP, COX4I2, MYO1E, OR8D4, CX3CR1, MBD1, FXYD2, MEIG1, KNCN, ADTRP, TCHHL1, CAND2, CRACD,
ALDH1A1, PDIA2, ANXA8, FREM2, SEMA4C, CPB1, TYROBP, EVI2A, RGCC, ATOH7, KDELR1, TTL, CYP4F22, CMTM4, FUT3, RSPH1, GUCY1A1, ENOX2, DLK2, G2E3, TLR7, RNF225, SPDYE11, FBXO47, ART1,
DIS3L, AZGP1, ARHGDIB, FETUB, BNIP5, APOD, IL22RA1, PSKH2, TMEM171, GGT6, CCL25, SLC7A4, PXK, TM4SF20, SPON2, SPNS3

Silenced gene: ETV3L
